Organism: Homo sapiens
Source: Enrichr library Disease Perturbations from GEO
Set type: genes differentially expressed in disease samples or models against controls
Resource: http://www.ncbi.nlm.nih.gov/geo/

Up-regulated or higher (221):
RPS24, BCL2A1, RSRP1, ATP1B3, TLR2, MCL1, HCK, RPS6KA1, FGL2, PISD, CRIP1, ALAS2, KRT23, IL4R, MS4A6A, PPP1CC, NFE2, PLEK, ACTR2, PPP3R1, TMSB4X, IFI30, H2AC19, UBC, HCAR3,
COTL1, DOCK2, TSPO, TBC1D3H, FPR2, CFP, RPL23, PPP1CA, ARPC1B, SRGN, PSMA4, MTARC1, RPL19, CLIC1, ARPC2, RAB31, FTH1P5, PSAP, FAU, CXCR2, RPL13AP6, NSMAF, PFN1, PRCP, HBB,
KCNJ15, RPS4X, SLA, CLEC7A, CLEC4A, CAB39, EEF1B2, PSMA6, CST7, PACSIN2, EIF3L, ZYX, ARL6IP5, OPHN1, IFNGR1, AQP9, SH3BGRL3, HBA1, RLIM, HLA-C, COMMD8, IFITM2, TNFRSF1B, HNRNPA2B1, LYN,
LPGAT1, GDI2, H3P6, ADGRE5, S100A10, PPIA, PTMA, HNRNPA1P10, TDP2, LGALS1, HLA-DRB4, CFL1, FRAT2, ALDH2, CDIPT, CMTM6, MYL6, RPL28, XPO6, RESF1, GZMK, ERH, PPP4C, CYAT1, TYROBP,
LMBRD1, TKT, DGLUCY, SEC11A, SELENOF, FAM8A1, ACSL1, SOD2, SQOR, PYCARD, FES, RPL11, GMFG, NBPF10, LILRA6, RGS2, BTG1, FPR1, GZMA, FRAT1, TUBA1B, USP10, ICAM3, PFDN5, PTPN6,
BCAP31, ANXA1, GCA, RNASET2, LAPTM4A, PTTG1IP, MGAM, LCP1, QPCT, HADHB, GLIPR1, PGD, H2AZ1, NCF1, EFHD2, DENND10, ANXA2, CST3, S100A4, RPL36AL, RIPOR2, RNF24, LYZ, TUBA1C, FLOT1,
ARPC3, PLAAT4, TMEM59, SGK1, RPS7, RPL6, FTH1, IL7R, HLA-J, S100A9, CD55, VNN2, RPS18, IGLV1-44, RNASE6, PYGL, ZDHHC7, CPVL, HLA-G, XIST, METTL9, EVI2A, RACK1, NCF1C, HAUS4,
RPL34, MYL12B, HLA-DRA, LBR, CELF2, PLBD1, TIMP1, CD36, LOC728825, ANXA3, S100A12, PLP2, H3-3B, LTB, GAPDH, HMGB1, GNB2, TLR8, HSPA6, CREB5, PTMAP5, CD14, S100A6, NAGK, JPT1,
RPL9, CYCS, CD74, SLC7A7, VIM, LILRB3, RNF13, FCER1G, LTA4H, IFNGR2, NCF2, HLA-DPB1, HMGB2, RAB5IF, CTSZ, RPL13A, FCGR3A, TNFRSF1A, CAP1, HLA-B, TUBA1A

Down-regulated or lower (379):
ABLIM1, ACTB, ACTG1, ACTN1, ADA2, ADIPOR1, AHSP, ANAPC13, ANKHD1-EIF4EBP3, ANP32B, ANXA2P2, ARHGAP1, ARHGDIB, ARHGEF18, ARMCX6, ATP5F1E, ATP6V0D1, ATP6V1B2, B2M, B4GALT3, BAG1, BASP1, BCL11B, BEX3, BLVRB,
BNIP3L, BTNL3, C5AR1, CA1, CALCOCO2, CALM1, CALM2, CAPNS1, CAT, CCND3, CCNI, CCR1, CCR7, CD27, CD37, CD3D, CD3E, CDC25B, CDK5RAP3, CHPT1, CISH, CNN2, CNP, CPA3, CRLF3,
CRTC3, CSF2RB, CSF3R, CTDSP2, CX3CR1, CXCR4, CYB5R1, CYB5R3, CYP4F3, DAZAP2, DDOST, DDX17, DDX24, DDX5, DEFA3, DMTN, DYSF, ECHS1, EEF1A1, EEF1G, EEF2, EIF1, EIF2AK1, EIF3H, EIF4A1,
EMC3, EPB42, FAM111A, FAM117A, FAXDC2, FBXO7, FBXO9, FCGR1BP, FCGR3B, FIS1, FOXO3, GABARAP, GABARAPL2, GBP1, GGA1, GID8, GIMAP4, GIMAP5, GIT1, GLRX5, GLUL, GLYR1, GNAS, GOLGA8B, GPX1,
GSPT1, GSTK1, GYPB, GYPC, H2AC6, H2BC12, H4C3, HBD, HBG2, HBQ1, HCLS1, HDGF, HERC5, HK1, HLA-A, HLA-DQA1, HLA-DRB1, HLA-DRB5, HLA-F, HMGN2, HNRNPH1, HSP90AB1, HSPA1A, HSPA5, IER2,
IFI16, IFI44, IFI44L, IFIT1, IFIT3, IFITM1, IGFLR1, IGHG2, IGKC, ILK, IMP3, IRF9, ISCU, ISG15, ISG20, ITK, ITM2B, JAK1, JTB, KARS1, KAT6A, KCNJ2, KIAA0894, KLRB1, KLRG1,
LAP3, LAPTM5, LARS1, LASP1, LBH, LDHA, LDHB, LEF1, LGALS3, LITAF, LOC100133583, LPXN, LRRFIP1, LSP1, MAL, MAP2K3, MARCHF2, MARCHF8, MAT2B, MAX, MEPCE, MICAL2, MINDY1, MKRN1, MLH1,
MNDA, MSN, MT2A, MTCH1, MX1, MX2, MXI1, MYD88, MYH9, MYL12A, MYL4, NACA, NBPF14, NCK2, NCOA1, NCOA4, NDUFA3, NDUFB4, NFKB1, NIBAN1, NISCH, NONO, NOP53, NQO2, NUAK2,
NUCLEOLIN, OAS3, OASL, OAZ1, ODC1, OPTN, OS9, PABPC1, PABPC3, PADI2, PANK2, PAPSS1, PARK7, PARP12, PCBP2, PDLIM1, PF4, PGAM1, PHF1, PHF11, PIP4K2A, PITPNB, PLAC8, PLSCR3, PNN,
POLR1D, PPBP, PPP1R11, PPP2R5A, PPT1, PRDX1, PRDX6, PRF1, PSMB10, PSMB3, PSMB9, PSME1, PSME2, QARS, R3HDM2, R3HDM4, RAB8A, RAC1, RAC2, RBL2, RBM38, RETREG3, RHOA, RHOF, RNF10,
RPA2, RPL13, RPL14, RPL18, RPL18AP3, RPL21, RPL22, RPL23A, RPL27A, RPL3, RPL30, RPL32, RPL37, RPL37A, RPL38, RPL39, RPL41, RPL7, RPL8, RPLP0, RPLP1, RPLP2, RPN2, RPS11, RPS12,
RPS13, RPS14, RPS15, RPS16, RPS17, RPS2, RPS20, RPS21, RPS23, RPS25, RPS26, RPS27, RPS28, RPS29, RPS3, RPS4Y1, RPS5, RPS6, RPS9, RPSA, RSAD2, RTCB, RTL8C, RUFY1, S100A11,
S100A8, S100P, SAT1, SATB1, SDCBP, SDHA, SDHAP1, SECTM1, SELENBP1, SELL, SEPTIN9, SERF2, SERPINB9, SET, SETD5, SKP1, SLC25A3, SLC35E2B, SLC38A1, SLC4A1, SNCA, SNRPB, SNURF, SNX3, SORL1,
SRP14, SRRD, SRSF2, ST13, STAT1, STAT3, STAT6, STK24, STRADA, SUN2, SYNRG, TAGLN2, TAPBP, TARP, TBC1D10B, TCF7, TESC, TESK2, TM2D3, TMEM176A, TMEM176B, TMEM204, TMEM258, TMEM43, TMSB10,
TREM1, TRGC2, TRIM22, TRIM58, TRMT5, TSC22D1, TSC22D3, TSG101, TUG1, TXNIP, UBA52, UBB, UBE2L6, UBE2V1, UBE2Z, UCP2, VASP, VCL, VDAC2, WARS1, WAS, WDR82, XPO1, YBX1, YBX3,
YPEL5, ZFAND3, ZFP36, ZNF185

Gene set: Huntington's disease DOID-12858 human GSE24250 sample 466
Study: GSE24250
